BE-48-IT75_0.01uM
Homo sapiens, Harmonizome dataset NIBR DRUG-seq U2OS MoA Box Gene Expression Profiles

Dose=0.01uM (Novartis)

Set type: drug perturbation
Association: gene-drug perturbation associations by differential expression of gene following drug perturbation
Measurement: gene expression by RNA-seq

Increased expression (10):
- FAU (FAU ubiquitin like and ribosomal protein S30 fusion)
- RPS29 (ribosomal protein S29)
- TIMP1 (TIMP metallopeptidase inhibitor 1)
- RPLP2 (ribosomal protein lateral stalk subunit P2)
- UQCR11 (ubiquinol-cytochrome c reductase, complex III subunit XI)
- RPL35 (ribosomal protein L35)
- RPLP1 (ribosomal protein lateral stalk subunit P1)
- ROMO1 (reactive oxygen species modulator 1)
- SH2D4B (SH2 domain containing 4B)
- POLR2L (RNA polymerase II, I and III subunit L)

Decreased expression (9):
LRRC37B, AKT2, RBPJ, TRIM56, TARDBP, LRRFIP1, SPATC1L, EIF2AK2, NONO
